# CPC017 PHH 24H-sodium dehydrocholate-10.0

Organism: Homo sapiens
Source: Enrichr library LINCS L1000 Chem Pert
Set type: genes differentially expressed after treatment with a drug or compound
Resource: https://clue.io/

Up-regulated or higher (77):
- ABCA5 (ATP binding cassette subfamily A member 5)
- ABCC2 (ATP binding cassette subfamily C member 2)
- ABCF3 (ATP binding cassette subfamily F member 3)
- ADAM18 (ADAM metallopeptidase domain 18)
- ADM (adrenomedullin)
- ANO1 (anoctamin 1)
- ANO2 (anoctamin 2)
- AP2S1 (adaptor related protein complex 2 subunit sigma 1)
- ARL6IP1 (ARL6 interacting reticulophagy regulator 1)
- ARMC9 (armadillo repeat containing 9)
- ASAP3 (ArfGAP with SH3 domain, ankyrin repeat and PH domain 3)
- ASMT (acetylserotonin O-methyltransferase)
- ATXN7L1 (ataxin 7 like 1)
- BAHCC1 (BAH domain and coiled-coil containing 1)
- BAIAP2 (BAR/IMD domain containing adaptor protein 2)
- BAX (BCL2 associated X, apoptosis regulator)
- BBS10 (Bardet-Biedl syndrome 10)
- BMP7 (bone morphogenetic protein 7)
- BOP1 (BOP1 ribosomal biogenesis factor)
- C6orf62 (chromosome 6 open reading frame 62)
- CBX1 (chromobox 1)
- CCL19 (C-C motif chemokine ligand 19)
- CDK10 (cyclin dependent kinase 10)
- CDX1 (caudal type homeobox 1)
- COL1A1 (collagen type I alpha 1 chain)
- COPS8 (COP9 signalosome subunit 8)
- CRB1 (crumbs cell polarity complex component 1)
- CREB3L1 (cAMP responsive element binding protein 3 like 1)
- CREM (cAMP responsive element modulator)
- CROCC (ciliary rootlet coiled-coil, rootletin)
- DCUN1D4 (defective in cullin neddylation 1 domain containing 4)
- DDX27 (DEAD-box helicase 27)
- DHRS9 (dehydrogenase/reductase 9)
- DSC3 (desmocollin 3)
- DUSP1 (dual specificity phosphatase 1)
- ECEL1 (endothelin converting enzyme like 1)
- EGOT (eosinophil granule ontogeny transcript)
- EPS8 (EGFR pathway substrate 8, signaling adaptor)
- ERC2-IT1 (ERC2 intronic transcript 1)
- ETHE1 (ETHE1 persulfide dioxygenase)
- GAA (alpha glucosidase)
- GCAT (glycine C-acetyltransferase)
- HCG4B (HLA complex group 4B)
- IGFBP1 (insulin like growth factor binding protein 1)
- IGFBP2 (insulin like growth factor binding protein 2)
- ITFG1 (integrin alpha FG-GAP repeat containing 1)
- ITGB3 (integrin subunit beta 3)
- KHDC4 (KH domain containing 4, pre-mRNA splicing factor)
- KLHL22 (kelch like family member 22)
- LCOR (ligand dependent nuclear receptor corepressor)
- MARCKS (myristoylated alanine rich protein kinase C substrate)
- MFSD1 (major facilitator superfamily domain containing 1)
- MYDGF (myeloid derived growth factor)
- NPBWR2 (neuropeptides B and W receptor 2)
- NPC1 (NPC intracellular cholesterol transporter 1)
- NR2F6 (nuclear receptor subfamily 2 group F member 6)
- NRG1 (neuregulin 1)
- OPCML (opioid binding protein/cell adhesion molecule like)
- OPLAH (5-oxoprolinase, ATP-hydrolysing)
- PMP22 (peripheral myelin protein 22)
- PMPCA (peptidase, mitochondrial processing subunit alpha)
- PNLIPRP2 (pancreatic lipase related protein 2 (gene/pseudogene))
- PPIG (peptidylprolyl isomerase G)
- PSME1 (proteasome activator subunit 1)
- RAB3GAP2 (RAB3 GTPase activating non-catalytic protein subunit 2)
- RARB (retinoic acid receptor beta)
- RASSF2 (Ras association domain family member 2)
- RETREG2 (reticulophagy regulator family member 2)
- RMC1 (regulator of MON1-CCZ1)
- SLC17A7 (solute carrier family 17 member 7)
- TAPT1 (transmembrane anterior posterior transformation 1)
- TBC1D9B (TBC1 domain family member 9B)
- THAP11 (THAP domain containing 11)
- THAP12 (THAP domain containing 12)
- UTP14A (UTP14A small subunit processome component)
- WDR26 (WD repeat domain 26)
- XPO7 (exportin 7)

Down-regulated or lower (121):
BTD DTX2 RB1 DAPK3 NPAS2 APOBEC3A ARHGAP33 CDK16 CEBPZ TDRD3 HSPH1 ADGRE5 NR2C2 ZNF821 KDM5B CASP6 BDH2 FASTKD5 CYP2C9 TRAM2 CYP2E1 CUL4A WASF3 CTRB2 MMP2
RHAG DSG2 ITGB4 FKBP1A TMEM109 CCL17 FAM76A NUBP2 LAIR2 MTCL1 CTF1 CST6 GMNN NRIP1 KRT31 ITGA2B TCP10L3 DOK4 ATF7IP GNRHR C2orf68 NAXD BSPRY CNOT6 OR1D2
ALG8 EVL XPNPEP1 CRIPT C13ORF41 TBPL1 CADM4 PTPRO TAX1BP1 CETN1 PPP2R5D CCP110 P2RY2 CYP1A2 PTCD1 HNRNPH2 DUT RERE KNL1 CHEK1 TANC2 PLSCR2 ENTREP3 ALDH1A3 NRXN2
TNFRSF11B GRK6 STUB1 C2 MRPL15 DOCK9 CLCNKB PPFIBP2 LHFPL6 RAB2A PCLAF CFLAR FRMPD1 EZR CILP GRIK1 CPD GPLD1 LOC220594 CLN5 HBB EAF2 FANCI ITPR1 ZNF768
ZNF83 ZKSCAN5 CYLD AGER CEP76 BCAR3 OXA1L RAD9A ITPK1 CAPN9 ATP5PF POLB KIAA0509 TALDO1 BEX4 ADAM22 LLPH INPP4A SLC29A1 LBP ADRA1A
